Set: CRCGN017_MCF10A.TP53.M_24H:K05
Species: Homo sapiens
Database: Harmonizome dataset Carcinogenome Chemical Perturbation Carcinogenicity Signatures
Description: glutaraldehyde 32.27 um perturbation at 24 h in MCF10A.TP53.M (Carcinogenome)
Set type: small molecule perturbation
Association: gene-small molecule perturbation associations by differential expression of gene following small molecule perturbation
Measurement: gene expression by L1000 assay

Increased expression (6):
- KIF5C (kinesin family member 5C)
- SPAG4 (sperm associated antigen 4)
- CEBPZ (CCAAT enhancer binding protein zeta)
- PRKCD (protein kinase C delta)
- ID2 (inhibitor of DNA binding 2)
- CCDC85B (coiled-coil domain containing 85B)

Decreased expression (11):
CAB39, DNAJB6, JMJD6, HMG20B, EXOSC4, UFM1, ADI1, PCCB, KRT14, YRDC, CCNB2
